Gene set: DMRTA2
Organism: Homo sapiens
Source: Harmonizome dataset CM4AI KOLF21J CRISPRi Gene Perturbation Atlas
Set type: gene perturbation
Association: gene-gene perturbation associations by differential expression of gene A following perturbation of gene B
Measurement: gene expression by RNA-seq

Increased expression (191):
CSTA, KCNE2, COXFA4L2, PIRT, RORC, MUSK, ITK, TIGIT, CD177, OR52A5, PNOC, DHRS9, PLEKHS1, ZPLD1, ARR3, C10orf105, ADAM12, PRICKLE4, CXorf65, CDH5, SOX18, TM4SF5, PON1, ADAMTS9, CELF6,
CD1D, SERPINA11, ADRB2, TRIM74, KCNU1, SPACA5, CRYGA, CRH, GMFG, CACNG1, CYP4F12, NRROS, XCL1, TBR1, PAX2, UCP1, LRRC55, SKOR2, CABS1, IRX5, SLC6A4, HTR3B, SAMD9L, IMPG1, TSPAN8,
GC, FMOD, AANAT, UNC93A, OTOS, GIPC3, GNGT2, IRAG2, PLAAT4, CFAP157, AKAIN1, CPNE8-AS1, LITAFD, ABCA9, KL, DNAJC5G, TNFRSF13B, SRMS, GJA5, CFHR3, CDX2, KLHL33, TLR8, AWAT1, KCNT1,
NPFF, SASH3, FGFBP2, OR10AG1, ASIC3, MOV10L1, IL16, ISM2, SPINT4, GOLGA8K, S100Z, NOX1, SLC7A9, FAM177B, SPATA4, GABRR2, C2CD4A, PCDHGA3, OR9A4, EFCAB3, KCNK9, RSAD2, CH25H, MR1, SLC13A2,
LY6G6C, CST7, SLC11A1, SHISA8, EVPLL, CTSS, PGR, CD28, SERPINB2, IL26, GBX2, ZNF831, GJC2, OTOP2, DLX3, MUC17, KLK11, KLK3, HLA-DQA1, DMRTA2, KCNV1, TG, TF, CCL27, MBOAT4,
POU3F2, CHAD, GPR17, CGA, FITM1, SCN3A, CD80, TSKS, PSORS1C1, C4BPA, GPR142, GPR50, LPAR5, RNF222, ACKR2, TGM1, AGBL4, SLX1A, PEX11A, PXDN, DZIP1L, PEX16, CTSC, SLC16A1, GRM4,
FOXJ1, VPS13C, MYL5, MFAP4, INSYN1, OPRK1, CORO6, LHCGR, GPAT2, TNFRSF25, TTPA, VTA1, BCLAF1, LY6G6D, CLP1, C1orf54, NMB, NTAQ1, NDP, PTGER3, SFMBT2, PLK3, TEPSIN, CNTRL, SMC1A,
PSMD6, ATP5F1A, ZNF527, TRIM65, BTBD19, ZNF445, TTI2, CHMP2A, SURF2, ZNF625, MIDEAS, BCAS4, EGLN2, PTPRG, PER3, ZYX

Decreased expression (82):
- P2RX3 (purinergic receptor P2X 3)
- FRAT1 (FRAT regulator of Wnt signaling pathway 1)
- RAMP1 (receptor activity modifying protein 1)
- CYP2C8 (cytochrome P450 family 2 subfamily C member 8)
- FAM186B (family with sequence similarity 186 member B)
- LHX1 (LIM homeobox 1)
- ETFBKMT (electron transfer flavoprotein subunit beta lysine methyltransferase)
- DBH (dopamine beta-hydroxylase)
- TNFSF4 (TNF superfamily member 4)
- GSTT2 (glutathione S-transferase theta 2 (gene/pseudogene))
- PIK3C2G (phosphatidylinositol-4-phosphate 3-kinase catalytic subunit type 2 gamma)
- KYNU (kynureninase)
- MYOM3 (myomesin 3)
- SLC25A45 (solute carrier family 25 member 45)
- C17orf114 (chromosome 17 open reading frame 114)
- CRACDL (CRACD like)
- ESR1 (estrogen receptor 1)
- CLDN5 (claudin 5)
- PTPRQ (protein tyrosine phosphatase receptor type Q)
- SLC22A10 (solute carrier family 22 member 10 (gene/pseudogene))
- MEP1B (meprin A subunit beta)
- ZNF285 (zinc finger protein 285)
- PRAM1 (PML-RARA regulated adaptor molecule 1)
- MYADML2 (myeloid associated differentiation marker like 2)
- TBXA2R (thromboxane A2 receptor)
- BCO1 (beta-carotene oxygenase 1)
- EXTL1 (exostosin like glycosyltransferase 1)
- CXCR4 (C-X-C motif chemokine receptor 4)
- ETNPPL (ethanolamine-phosphate phospho-lyase)
- NRIP2 (nuclear receptor interacting protein 2)
- FAM209A (family with sequence similarity 209 member A)
- PCDHA11 (protocadherin alpha 11)
- KLK7 (kallikrein related peptidase 7)
- CPO (carboxypeptidase O)
- TNFRSF11B (TNF receptor superfamily member 11b)
- C21orf91 (chromosome 21 open reading frame 91)
- CWF19L2 (CWF19 like cell cycle control factor 2)
- TMSB15C (thymosin beta 15C)
- SMARCAL1 (SNF2 related chromatin remodeling annealing helicase 1)
- COPS5 (COP9 signalosome subunit 5)
- TNFSF13B (TNF superfamily member 13b)
- HCN2 (hyperpolarization activated cyclic nucleotide gated potassium and sodium channel 2)
- NFKBIA (NFKB inhibitor alpha)
- ARL17B (ARF like GTPase 17B)
- SYNCRIP (synaptotagmin binding cytoplasmic RNA interacting protein)
- NEURL1 (neuralized E3 ubiquitin protein ligase 1)
- ATP1A2 (ATPase Na+/K+ transporting subunit alpha 2)
- HSPA5 (heat shock protein family A (Hsp70) member 5)
- GPR3 (G protein-coupled receptor 3)
- ASB6 (ankyrin repeat and SOCS box containing 6)
- FLACC1 (flagellum associated containing coiled-coil domains 1)
- NR1I2 (nuclear receptor subfamily 1 group I member 2)
- EDA (ectodysplasin A)
- HRH2 (histamine receptor H2)
- PPP1R15A (protein phosphatase 1 regulatory subunit 15A)
- ITPA (inosine triphosphatase)
- CAPN11 (calpain 11)
- LRRTM2 (leucine rich repeat transmembrane neuronal 2)
- CAMTA2 (calmodulin binding transcription activator 2)
- POLR1H (RNA polymerase I subunit H)
- GTF3A (general transcription factor IIIA)
- ZNF365 (zinc finger protein 365)
- ABCA13 (ATP binding cassette subfamily A member 13)
- CDKL4 (cyclin dependent kinase like 4)
- SUMO3 (small ubiquitin like modifier 3)
- RAB33B (RAB33B, member RAS oncogene family)
- PDZD2 (PDZ domain containing 2)
- GNMT (glycine N-methyltransferase)
- XIRP2 (xin actin binding repeat containing 2)
- COX18 (cytochrome c oxidase assembly factor COX18)
- NAPRT (nicotinate phosphoribosyltransferase)
- NICOL1 (NELL2 interacting cell ontogeny regulator 1)
- AJAP1 (adherens junctions associated protein 1)
- C10orf88 (chromosome 10 open reading frame 88)
- ZNF497 (zinc finger protein 497)
- HSPA8 (heat shock protein family A (Hsp70) member 8)
- NR3C2 (nuclear receptor subfamily 3 group C member 2)
- SLC35E1 (solute carrier family 35 member E1)
- ZNF789 (zinc finger protein 789)
- SLC25A43 (solute carrier family 25 member 43)
- SMC6 (structural maintenance of chromosomes 6)
- TAF4 (TATA-box binding protein associated factor 4)
